Organism: Mus musculus
Source: Enrichr library HDSigDB Mouse 2021
Set type: gene signatures collected for Huntington's disease research
Resource: https://www.hdinhd.org/

Genes (18):
- Adgrg1 (adhesion G protein-coupled receptor G1)
- B2m (beta-2 microglobulin)
- Ccrl2 (C-C motif chemokine receptor-like 2)
- Cd14 (CD14 antigen)
- Cd83 (CD83 antigen)
- Csf1r (colony stimulating factor 1 receptor)
- Cx3cr1 (C-X3-C motif chemokine receptor 1)
- Fcer1g (Fc receptor, IgE, high affinity I, gamma polypeptide)
- Gpr183 (G protein-coupled receptor 183)
- Icam1 (intercellular adhesion molecule 1)
- Itgam (integrin alpha M)
- Lag3 (lymphocyte-activation gene 3)
- P2ry12 (purinergic receptor P2Y, G-protein coupled 12)
- P2ry13 (purinergic receptor P2Y, G-protein coupled 13)
- Sirpa (signal-regulatory protein alpha)
- Tnfrsf12a (tumor necrosis factor receptor superfamily, member 12a)
- Trem2 (triggering receptor expressed on myeloid cells 2)
- Tyrobp (TYRO protein tyrosine kinase binding protein)

Set: Transmembrane Receptors Encoding Genes Enriched In Microglia Cells PMID25186741
Study: PMID:25186741
